Gene list: CRCGN015_HEPG2_48H:K11
Species: Homo sapiens
Database: Harmonizome dataset Carcinogenome Chemical Perturbation Carcinogenicity Signatures
Description: wortmannin 3.33 um perturbation at 48 h in HEPG2 (Carcinogenome)
Set type: small molecule perturbation
Association: gene-small molecule perturbation associations by differential expression of gene following small molecule perturbation
Measurement: gene expression by L1000 assay

Increased expression (76):
- PLEKHJ1 (pleckstrin homology domain containing J1)
- EPN2 (epsin 2)
- CYP2A6 (cytochrome P450 family 2 subfamily A member 6)
- PRODH2 (proline dehydrogenase 2)
- HAGH (hydroxyacylglutathione hydrolase)
- FTCD (formimidoyltransferase cyclodeaminase)
- CYP2A7 (cytochrome P450 family 2 subfamily A member 7)
- SLC6A1 (solute carrier family 6 member 1)
- GTPBP8 (GTP binding protein 8)
- BDH1 (3-hydroxybutyrate dehydrogenase 1)
- PECR (peroxisomal trans-2-enoyl-CoA reductase)
- BHMT (betaine--homocysteine S-methyltransferase)
- PRR7 (proline rich 7, synaptic)
- GPT (glutamic--pyruvic transaminase)
- ULK2 (unc-51 like autophagy activating kinase 2)
- VIPR1 (vasoactive intestinal peptide receptor 1)
- ACSM5 (acyl-CoA synthetase medium chain family member 5)
- GPR27 (G protein-coupled receptor 27)
- PHLPP1 (PH domain and leucine rich repeat protein phosphatase 1)
- DNMT3A (DNA methyltransferase 3 alpha)
- EPHA4 (EPH receptor A4)
- APOF (apolipoprotein F)
- LGMN (legumain)
- FAIM2 (Fas apoptotic inhibitory molecule 2)
- HAAO (3-hydroxyanthranilate 3,4-dioxygenase)
- GBA3 (glucosylceramidase beta 3 (gene/pseudogene))
- GYS2 (glycogen synthase 2)
- PPFIA3 (PPFI scaffold protein A3)
- NR1I3 (nuclear receptor subfamily 1 group I member 3)
- VAV3 (vav guanine nucleotide exchange factor 3)
- OCA2 (OCA2 melanosomal transmembrane protein)
- GPR162 (G protein-coupled receptor 162)
- ALDH8A1 (aldehyde dehydrogenase 8 family member A1)
- DHX58 (DExH-box helicase 58)
- TKFC (triokinase and FMN cyclase)
- EPHX2 (epoxide hydrolase 2)
- ATP1B2 (ATPase Na+/K+ transporting subunit beta 2)
- PROZ (protein Z, vitamin K dependent plasma glycoprotein)
- PBLD (phenazine biosynthesis like protein domain containing)
- SLC17A2 (solute carrier family 17 member 2)
- KDM8 (lysine demethylase 8 (putative))
- UNC119 (unc-119 lipid binding chaperone)
- CERS4 (ceramide synthase 4)
- SERPINA6 (serpin family A member 6)
- ADAMTSL3 (ADAMTS like 3)
- NHERF4 (NHERF family PDZ scaffold protein 4)
- SGPP2 (sphingosine-1-phosphate phosphatase 2)
- RAB17 (RAB17, member RAS oncogene family)
- RGN (regucalcin)
- ZNF696 (zinc finger protein 696)
- MRPL44 (mitochondrial ribosomal protein L44)
- CSPG5 (chondroitin sulfate proteoglycan 5)
- MXD3 (MAX dimerization protein 3)
- ZNF747 (zinc finger protein 747)
- RASGRP1 (RAS guanyl releasing protein 1)
- TRIM52 (tripartite motif containing 52)
- SLC10A1 (solute carrier family 10 member 1)
- OPCML (opioid binding protein/cell adhesion molecule like)
- CTXND1 (cortexin domain containing 1)
- ZNF552 (zinc finger protein 552)
- STAT5B (signal transducer and activator of transcription 5B)
- NR1H2 (nuclear receptor subfamily 1 group H member 2)
- NANOG (Nanog homeobox)
- SLC66A2 (solute carrier family 66 member 2)
- TTC38 (tetratricopeptide repeat domain 38)
- GCDH (glutaryl-CoA dehydrogenase)
- AMT (aminomethyltransferase)
- HGFAC (HGF activator)
- CA5A (carbonic anhydrase 5A)
- CDK20 (cyclin dependent kinase 20)
- SPTBN2 (spectrin beta, non-erythrocytic 2)
- LOC102724652 (crystallin alpha A2)
- GDF2 (growth differentiation factor 2)
- HPN (hepsin)
- LRRC61 (leucine rich repeat containing 61)
- NCAN (neurocan)

Decreased expression (23):
S100P IER3 TRIB1 YY1AP1 SLC5A6 ALDH1A1 VAT1 MCM3 HMGCS1 EIF2B2 ASXL2 ALKBH1 IARS1 AATF BHLHE40 KLC1 JPT1 ITGBL1 DNAJB1 BYSL LOC112694756 KEAP1 TARS1
